Set: Cobalt(II) Acetylacetonate-100 mg/kg in Corn Oil-Rat-Kidney-1d
Species: Rattus norvegicus
Database: Enrichr library DrugMatrix
Set type: genes differentially expressed in rat or human cells and tissues after a compound
Resource: https://ntp.niehs.nih.gov/drugmatrix/

Up-regulated or higher (341):
Aadat Acadl Acads Acp2 Acss2 Actl6a Adora3 Ahcy Akap17a Akr7a3 Amfr Ankrd13c Ankrd37 Anxa1 Apoe Araf Arl6ip5 Arpin Atg101 Atp1b1 Atp5f1a Atp5mc1 Atp5mf Atp6v0b Atp6v0e2
Atp6v1f Atp6v1h B3galnt1 Babam2 Bag1 Bckdhb Bola1 Brk1 Brox Bsg Btf3 C1h11orf58 Calb1 Cbs Ccn2 Cct2 Cdc50a Cdipt Cdo1 Cebpd Chchd3 Chkb Chst10 Churc1 Clk4
Cltrn Cmbl Cmtr1 Cnn3 Commd6 Cope Cops4 Cox7b Cryab Crym Csrp1 Ctnnbl1 Ctsf Ctsh Ctsl Cxcl12 Cyb5a Cyp2e1 Dcn Decr1 Defb1 Depp1 Dgcr6 Diaph1 Dnaja2
Dnttip2 Dohh Dpp4 Dpp7 Dus1l Echdc2 Edf1 Eef1b2 Egfl8 Eif2s1 Eif2s2 Eif4e Eif5 Enpep Ephx2 Espn Etfb Ethe1 Exosc4 Ezr Fahd2a Fam120a Fam76a Fbxo9 Fbxw5
Fcgrt Fibp Fmc1 Ftcd Fth1 Fuca1 Fxyd2 Gadd45gip1 Gamt Gbe1 Gclc Gclm Glod5 Glrx3 Gng13 Gnmt Grpel1 Gsta2 Gstp1 Gstt3 H1f0 Hdip1 Herpud1 Hexa Hif1a
Hmga2 Hopx Hsd11b2 Hsd17b10 Hspa5 Hspa8 Iah1 Ibsp Ifrd1 Ikzf5 Il11ra1 Immt Inhbe Inmt Ip6k1 Irf7 Itpa Ivd Jtb Kcnt1 Kdelr1 Khk Klf9 Klk1b3 Kmt2b
Lactb2 Lamtor2 Lamtor4 Laptm4b Ldhal1 Ldhb Lmbrd1 LOC103690178 LOC690109 Lsm5 Ltap1 Lypla1 Macrod1 Mat2b Mcrip2 Mgat4b Mgp Mif Mmp9 Mogs Mrpl11 Mrpl27 Mrpl28 Mrpl32 Mrpl43
Mrpl9 Mrps23 Mrps33 Mrps35 Mrps7 Msrb1 Mtarc2 Nae1 Nap1l4 Nat8f3 Naxd Naxe Ncbp1 Ndfip1 Ndufb7 Ndufb8 Ndufs6 Ndufv2 Nedd8 Nfe2l2 Nifk Nit2 Nme2 Nop53 Npc2
Nr1h3 Ntmt1 Nudt4 Os9 Osgin1 Ostf1 Ovca2 Pacc1 Pah Pbld1 Pccb Pdcd2 Pdcd6ip Per1 Pfdn5 Pgcka1 Pgm2 Pitpnb Plpbp Pmpca Pop5 Popdc2 Ppa1 Ppfia4 Ppie
Ppp1r1a Ppp2cb Psma4 Psma5 Psmb3 Psmb4 Psmb7 Psmc1 Psmc2 Psmc4 Psmd12 Psmd4 Psme1 Psme2 Psme4 PTHR1 Pxmp2 Pxmp4 Raly Ran Rbbp7 Rbis Ren RGD1564906 RGD1565157
Rhcg Rida Rnaset2 Rpl12 Rpl21 Rpl29 Rpl32 Rpl35a Rpl39 Rpl6 Rps10 Rps11 Rps15 Rps17 Rps20 Rps3a Rps6 Rpsa Rsl1d1 Rtcb S100a4 Samm50 Sar1b Sat2 Sdf2l1
Selenbp1 Selenof Selenoh Selenow Sert1 Sertad1 Slc22a1 Slc22a12 Slc22a18 Slc25a25 Slc38a3 Slc9a3 Smad5 Snn Sod1 Son Sparc Sparcl1 Spp2 Sptlc1 Stard10 Stx5 Sub1 Sult1a1 Sult1c2a
Swi5 Tacr1 Tagln2 Tbce Tfam Tfrc Tgoln2 Thnsl2 Timm10 Timm13 Tmed7 Tmed9 Tmem14c Tmem205 Tmem223 Tmem252 Trappc5 Trappc6a Tsc22d1 Tsku Tst Ttc1 Txndc12 Txndc15 Tyrobp
Uqcc2 Uqcrc2 Urod Use1 Usp2 Usp3 Vim Vkorc1 Vps51 Wdr12 Wfdc2 Xylb Yipf1 Yrdc Zdhhc16 Zfp354a

Down-regulated or lower (259):
Abca2, Abhd14b, Abhd17c, Acaa2, Acadvl, Acox1, Acsl4, Acta2, Acy1, Acyp1, Adh1c, Adi1, Agxt2, Aif1, Ak3, Aldh6a1, Anp32a, Anpep, Apcs, Arf4, Arid2, Atad1, Atp1b3, Atp5mc2, Atp5pb,
Atp5po, Atp6ap2, Atp6v1a, Atp6v1c1, Atrnl1, Bcap31, Bkgd, Bmal1, Btbd1, Btbd2, Bzw1, C13h1orf115, C17h6orf62-ps1, Calm3, Calml4, Canx, Ccdc47, Ccni, Cd63, Cd74, Cdc42, Ces1c, Cfl1, Cisd1, Clcn1,
Clic4, Clp1, Cltc, Cmpk1, Coa5, Col4a1, Copa, Cotl1, Cpq, Crtap, Ctdsp1, Cth, Cxxc5, Cycs, Cyp4a8, Dab2ip, Dcxr, Ddc, Ddx27, Ddx6, Degs1, Dennd5a, Dgkg, Dhtkd1, Dio1,
Dlat, Dock8, Dram2, Dstn, Dusp7, Efr3a, Eif3g, Eif4a1, Emc3, Epcam, Esd, Fads1, Fbln5, Fbp1, Fbxw11, Fmo1, Fn3k, Folr1, G0s2, G6pc1, Galnt11, Gatm, Gc, Gdi2, Glmp,
Glul, Gpx3, Guk1, Hadh, Hand1, Hao2, Hipk1, Hoga1, Hprt1, Hsbp1, Id3, Idh3g, Igfbp3, Igfbp5, Igsf11, Kansl2, Kgd4, Kiaa1191, Pnp, Kti12, Lamtor1, Ldha, LOC120102456, LOC685548, Lrp2,
Ltbp4, Maf, Maf1, Manba, Map2k1, Map3k12, Marchf6, Mgst1, Micos10, Mllt6, Mpc1, Mrpl17, Myadm, Myh9, Ndrg1, Ndufa5, Ndufb11, Ndufs7, Nedd4, Nherf1, Nid2, Nipsnap1, Nme1, Nnt, Npm1,
Nrep, Nsmaf, Odc1, Osbpl9, P4hb, Pabir1, Pcbp1, Pck1, Pdcd7, Perp, Pgam1, Pgap6, Pgk1, Pgrmc1, Phb2, Plac8, Plekha1, Plekhb2, Pnpla2, Pole4, Ppm1b, Ppp1cc, Ppp2ca, Ppp2r1b, Prdx1,
Prdx2, Prkar2a, Prodh2, Prph, Psat1, Psma1, Psph, Pttg1ip, Pyroxd2, Rab29, Rbpms2, Rere, Retsat, Rfk, Rhoa, Rhot1, Rin2, Rmnd5a, Rnf10, Rnf5, Rraga, RT1-Da, Rtl8a, Sc5d, Sdcbp,
Sdhd, Sec11a, Sec22b, Selenop, Sf3b2, Shmt2, Slc16a1, Slc17a5, Slc25a3, Slc25a45, Slc27a2, Slc29a3, Slc38a2, Slc4a4, Slc7a12, Slc7a9, Smim14, Snw1, Snx3, Snx6, Sox18, Spp1, Sptbn1, Srsf5, Stard7,
Stmn1, Stmp1, Suclg1, Sumo3, Sypl1, Tardbp, Tceal9, Tcp1, Tgm2, Thada, Timm23, Tjp1, Tmed10, Tmed2, Tmem50a, Tmlhe, Tns1, Tollip, Tpm4, Tpt1, Tubb4b, Tubb5, Ubqln1, Umod, Usp5,
Usp8, Vapb, Vps29, Wbp2, Wls, Zeb1, Zfp36l1, Zfx, Znrf1
